Organism: Homo sapiens
Source: Enrichr library Disease Perturbations from GEO
Set type: genes differentially expressed in disease samples or models against controls
Resource: http://www.ncbi.nlm.nih.gov/geo/

Up-regulated or higher (293):
UHRF2, SPATA31D1, CD83, PIN4, ABHD3, ZSWIM9, LOC100128334, CD1A, LINC00926, ERV3-2, GIT1, RPL7A, MALAT1, PF4, TMT1B, NR1D2, GBP3, PLPP5, LOC286161, PCDH9, ANKRD36, RPL37A, SESTD1, SNHG3, DDX3Y,
HCG26, GIMAP7, PROK2, LOC101929681, GTF2H3, PPP6R1, HSCB, PRKAR2B, TANK, ZC3H12D, ITGB2-AS1, CCL3, RBBP8, BCL11A, LRRC57, TASL, RASL11A, AOC2, LOC100510697, CYSLTR2, KANSL1, BPGM, LOC100510649, H2BC5, APOC4,
GSTM5, TDRG1, PLGLA, HNRNPU, PHACTR1, USP9Y, NFKBIZ, DRC4, ITM2B, TSPAN13, FGL1, FAM226B, XRCC2, ATP6V0D2, EIF1AY, MNDA, C1GALT1, LINC01208, LOC100130264, PLAGL1, RPS4XP6, NFE4, FGL2, ZNF763, RPL23AP32,
ERAP2, KIF3B, LOC100506501, FCGR2B, CEBPA-DT, LINC01222, FTX, CASP4, CCDC9, ZNF514, NEXMIF, SLC7A5P2, RHOBTB1, MPEG1, RNF11, LOC340085, PTCD2, FCGR2C, TTI1, MINDY1, CCR6, HCAR3, ANXA3, MS4A1, GBP5,
C14ORF181, RPS10, GOLGA6L5P, ANKRD9, PPA1, H2BC21, VMP1, LINC00869, JCHAIN, HLA-DRB5, RAB3IL1, RPL38, PPBP, HBE1, CA2, LOC100505918, PRPH2, CRYM, LOC102724094, IL7, CHST2, RNF182, ZNG1F, MAGOH, MS4A14,
ZNF418, MT-CO1, SPAAR, ZNF562, H2BC4, LINC01215, RPS4X, NEXN, IGHV3-23, LOC652276, CRYZ, RPGRIP1, TNFAIP6, OR10H1, LOC100505937, MANSC1, TUBA1A, CLLU1, H4C4, ITGB3BP, PI16, CTSS, CHST15, MLPH, BLNK,
WASHC4, ZNF285, ALOX12, MIR101-1, IGHV5-78, CR2, PKIG, TRIM58, SPDYE1, IGSF6, CAVIN2, RBM14-RBM4, HES4, TUBB1, ANKRD36B, FMO4, QPCT, ATP5F1E, CDKN1B, PAPSS1, IRAG1, SNORA71B, FLRT1, HERC2P9, UBE2D1,
FOXO4, CCDC146, GBP2, CD180, GNL2, TMEM71, USP32P2, LINC01049, RUBCNL, TRBV27, SOD2, LOC100288438, XAGE-4, GBP1, JPX, ATP8B1, TSPYL5, IGLV1-36, UBB, ST20, SELENOF, FCRLA, CUTALP, KIAA0894, SORL1,
GP1BA, BANK1, YIPF6, SIRAL2, GTSF1, TOP6BL, KMO, RSRP1, ZNF439, ZNF274, NPTN-IT1, PLGLB1, LOC100134445, COX20, CTNNAL1, GCNA, RPS4Y1, APOBEC3C, CLEC1A, ASB16, CD19, ENPP7, LAIR2, TCL1B, IGKC,
SSBP3-AS1, TAF1, CDKN1C, MCTP1, ZNF700, CXorf65, HLA-DQB1, CHRM3-AS2, DSP, LINC00877, LOC100507395, IER5, CLEC1B, GSDME, FLJ12120, DMTF1, PDLIM1, ZBTB39, SF3B1, FCRL1, KCNS1, MITD1, BCL6, CXCR2, LRRC69,
LOC728825, HBA1, ATG16L2, RPS26, LILRB3, LOC153684, RCOR2, DDX11L2, SWAP70, KDM5D, SCAF11, IGBP1, LOC100508591, MMRN1, SLC22A15, SNORA21, GPR155, MT-CO3, SETD1B, RLIM, TXLNGY, ELL3, FAM161B, UBE2NL, LOC100132741,
APOBEC3A, IFI16, SELP, RPS25, SLC22A4, B2M, ACSL1, HCG27, H2BC12, CDC42-IT1, STXBP3, LOC284837, KRT1, ECM1, PRKCQ-AS1, LOC100505478, ELOVL7, LILRA6

Down-regulated or lower (307):
A2M-AS1, ADAM8, ADRB2, AGTRAP, AHSP, AKT1, ALYREF, AMFR, ANAPC2, ANXA5, AOAH, APOBEC3G, ARF5, ARPC1A, ARPC4, ATP6AP1, ATP6V0B, BAX, BBLN, BCL7B, BLOC1S1, BLTP2, BLVRB, BSG, BTBD2,
C12orf57, CAMP, CANX, CCL4, CCL5, CCR3, CD160, CD36, CD3E, CD93, CDA, CDC37, CDK2AP2, CDK4, CDK5R1, CEACAM8, CHCHD10, CHIC2, CIAO2B, CIB1, CIRBP, CKAP4, CLC, CLEC4A, CLIC3,
CLPP, CNNM3, COMMD6, COMMD9, COQ10B, CORO1A, COX6C, COX7C, COXFA4, CPNE1, CPNE2, CPNE3, CRIP1, CST7, CTSW, CUTA, DAD1, DCXR, DDIT4, DDT, DDX17, DEFA3, DLST, DNAJC14, DRAP1,
EDEM2, EDF1, EIF2S3, EIF3G, EIF3I, EIF4EBP1, EIF5A, ELMO1, ELOVL1, EMP3, FAM177A1, FAM50A, FAR2, FAU, FEM1C, FGFBP2, FIBP, FKBP1B, FKBP5, FKBP8, FOS, FUCA1, GADD45A, GINM1, GLTP,
GLUD1, GNAI2, GNLY, GOT1, GPAA1, GPI, GPR146, GPS2, GRINA, GSTM1, GZMA, GZMH, GZMM, HAUS4, HLA-DRB4, HNRNPL, HOPX, HSPA1B, IFI6, IFIT5, IL18RAP, IL32, IMPA2, IRF3, ITM2A,
ITM2C, KIR2DS2, KLHDC3, KLRB1, KLRC1, KLRD1, KLRF1, KLRK1, LAMP1, LCMT1, LILRA5, LMBR1L, LOC100286895, LOC100289610, LOC100506661, LOC100507328, LPCAT1, LRRC25, LSM10, LSM12, LTF, LY6E, LY86, M6PR, MAD1L1,
MAD2L2, MAP3K1, MATK, MCRS1, METRNL, MICOS13, MIEN1, MIF, MIR4435-2HG, MMGT1, MRPL11, MRPL27, MRPL34, MRPL53, MRPL54, MRPL58, MRPS16, MSL2, MTFMT, MTFR1L, MYG1, MYOM2, NAGK, NCKAP1L, NCR3,
NDUFA3, NFE2, NINJ2, NKG7, NOD2, NPC2, NPIPB5, NPLOC4, NR1H2, NUCB1, OASL, OLIG1, OR2W3, OSCAR, OSTF1, PARN, PDZK1IP1, PEF1, PEX11B, PFDN5, PFN1, PHF5A, PHOSPHO1, PI3, PKD1P1,
PKN1, PLAAT4, PLEKHF1, PNPLA6, POMZP3, PPIB, PPM1M, PPP1R10, PPP4C, PRF1, PRKCD, PRR5, PSD4, PSENEN, PSMB10, PSMB6, PTGES2, PTPRCAP, PTRHD1, PUDP, PUF60, RAB1B, RAB5B, RAB8A, RAB8B,
RABAC1, RALY, RARA, RASA4CP, RBBP5, RBX1, RNF19B, RPL34, RPL35, RPL36A, RPN1, RPS7, RTN3, SCAND1, SCNM1, SCO1, SELENOS, SETP4, SKAP1, SLC25A11, SLC25A26, SLC2A14, SLC61A1, SLC75A1, SLC9A6,
SLPI, SLX1A, SLX1B, SMIM26, SNHG16, SNRNP40, SNX17, SPI1, SPINT2, SSR2, STING1, STIP1, STOML2, SUDS3, SUMF2, TARP, TBC1D10C, TBCB, TGFBR3, THOC6, TLE5, TMED2, TMEM120A, TMEM126A, TMEM147,
TMEM158, TMEM176B, TMEM179B, TMEM205, TMEM256, TOMM22, TPD52L2, TRAPPC6A, TRIB2, TRIM13, TRIM41, TSPAN5, TXNRD1, UBE2M, UBE2N, UBE2S, UBXN11, UQCRC1, UQCRQ, UXT, VKORC1, VWCE, WASH2P, WDR13, XCL1,
XCL2, XIST, YWHAE, ZAP70, ZFP36L2, ZNF286B, ZNHIT3

Gene set: autism spectrum disorder DOID-0060041 human GSE29691 sample 1038
Study: GSE29691
